Gene list: RPS4X KO mouse GSE2260 sample 972
Species: Mus musculus
Database: Enrichr library Gene Perturbations from GEO
Study: GSE2260
Set type: genes differentially expressed after knockdown, knockout, mutation or overexpression of the named gene
Resource: http://www.ncbi.nlm.nih.gov/geo/

Up-regulated or higher (247):
Afg2a Akr1cl Alad Aldh1a1 Anapc2 Anln Anxa1 Anxa5 Apex1 Arhgap21 Arhgdig Atp5me Atp5mf Atp5mj Atp5mk Atp6v1f Bambi Bcan Bgn Bmyc Calu Cbfb Ccn2 Ccna2 Cdca4
Chchd2l2 Cnn3 Col4a1 Col4a2 Cops6 Coq7 Cox7a2l Crabp1 Cstdc1 Ctps1 Ctsh Ctsz Cyc1 Dab2ip Dag1 Dcn Dhrs7 Dmrt1 Dtx2 Eef1a1 Eef1b2 Eef1g Eef2 Eif3f Eif4a2
Eif4a3 Elob Emilin3 Erdr1x Erh Esd F2r Fabp3 Fau Fdps Flna Fth1 Ftl1 Gabarap Gas6 Gm10269 Gm10335 Gm10709 Gm12191 Gm12508 Gm2710 Gm3373 Gm5526 Gm5643 Gm6402
Gm6788 Gnpat Gpi1 Gpx1 Grem2 Grhpr Gstm1 Gstm2 Gstm5 Gstm6 H2az2 H3f3a H3f5 Hdac1 Higd2a Hmgb1 Hmgb3 Hsp90aa1 Htra1 Ifitm2 Impdh2 Inha Itga6 Itih5 Itm2a
Jund Kctd14 Kitl Lama2 Laptm4a Lgals1 Lgmn LOC100047604 LOC100048552 LOC100503055 LOC630855 Lpl Ltbp3 Mad2l1 Magoh Mapk13 Mgp Mif Morf4l1 Msh6 Myl6 Naca Ndn Ndufa13 Ndufa6
Ndufa9 Ndufb9 Ndufc2 Ndufs3 Ndufs5 Ndufs8 Nedd4 Nedd9 Nme1 Npm1 Nrep Nudt21 Oaz1 Oaz1-ps Pacsin2 Pafah1b3 Parp1 Pcolce Pdlim4 Phldb2 Polr2f Ppib Ppp1ca Ppp2r1b Ppp4c
Prep Prpsap1 Prss35 Psenen Psmb1 Psmb3 Psmb6 Psmc4 Psme1 Ptprf Pttg1 Pmp22 Rac1 Rack1 Rbm3 Rbp1 Rpl10 Rpl10a Rpl11 Rpl12 Rpl13 Rpl14 Rpl14-ps1 Rpl15 Rpl17-ps10
Rpl17-ps9 Rpl18 Rpl19 Rpl22 Rpl22l1 Rpl23a Rpl24 Rpl26 Rpl27 Rpl28 Rpl3 Rpl34 Rpl35 Rpl35a Rpl36 Rpl36a Rpl37rt Rpl38 Rpl39l Rpl6 Rpl7 Rpl7a Rplp1 Rps10 Rps12
Rps14 Rps16-ps2 Rps18 Rps18-ps6 Rps23 Rps24 Rps27a Rps27l Rps27rt Rps3 Rps7 Rps8 Rps9 Rpsa S100a10 S100a11 Schip1 Sdc4 Selenow Serpina3a Serpinb6a Serpine2 Serpinh1 Slc25a3 Snrpb
Socs2 Sparc Srsf5 Srsf9 Tax1bp3 Tcf12 Me1 Tcf21 Tcp1 Tecr Tnfrsf12a Trim59 Tsc22d1 Tsen34 Tuba3a Ubr5 Uchl1 Uqcrb Uqcrh Utp20 Vdac3 Wwtr1

Down-regulated or lower (353):
Pttg1ip, Rab5a, Tpd52l1, Bex4, Calm1, Tmem184a, Set, Odc1, Cyp2s1, Appl2, Pex11a, Ldhb, Rnf34, Stag3, Prkra, Selenot, Bsg, Vcl, Nckap1, Cytip, Amfr, Gapdh, Ints6, Snrpd2, Hnrnph3,
Eno1b, Calm2, Lpar3, Ralb, Marcks, Pgrmc1, Hba-a2, Rnf187, Tceal9, Mgat4b, Ramac, Ltv1, Inpp5b, Tmsb4x, Adam10, Pomp, Drd4, Colgalt1, Prdx4, Itm2c, Abhd4, Cbx3, Pgam5, Cmas, Mrfap1,
Vasn, Tubb3, LOC100044627, Gm13363, Pcsk1n, Laptm4b, Hbb-b1, Tab3, Vim, Dtx1, Rnf138rt1, Smim10l1, Tfg, Smarca1, Basp1, H2ac23, Elovl2, Zfyve19, Tmx2, Arpc5, Dazap2, Esf1, Lamtor5, Gnai1, Col3a1,
Ackr3, Wdr77, Add3, Sycp3, Srpk2, Eeig1, Cltc, Jpt1, Racgap1, Hormad1, Lrrc58, Gm3150, D030056L22Rik, Cers5, Aard, Tst, Rgs2, Cct6a, Chchd2, Spock2, Pramel3d, Art3, Hmgb2, Ctsl, Rnf181,
Stard10, Sin3b, Hdac6, Atp5pb, Vdac2, Pmpcb, Tuba1a, Myo7a, Rbbp4, Cd81, Tsx, Akr1b8, Ap2m1, Flvcr2, Saraf, Akr1b1, Npc2, Cnot7, Wdr82, Atp5f1c, Gsta4, Fkbp1a, Ireb2, Gnai2, Srp54a,
Ptprv, Abcd3, 2410002F23Rik, Cdc5l, Osbpl11, Clint1, LOC100505088, Tubb5, Ptges3, Plat, Hspd1, Appbp2, Eif1, Sycp1, Ccne2, Ankrd13a, Isyna1, Acta2, Suclg1, Myo5b, Snx17, Slc4a7, Unc119, Rab11a, Naf1,
Mdh1, Mxi1, Actr2, Ipo7, Snf8, Fbxo21, Wtap, Ssr2, Samd8, Btbd10, Hells, Med8, Atp7a, Eppin, Micu1, Nudc, Gkap1, Ebp, Sec23b, Anp32b, Hsp90ab1, Slc16a1, Lratd1, H2ac18, Tmem185b,
Rps28, Capza1, Bex2, Ptgr1, Ndufc1, Hacd3, Shbg, Calr, Dnajb9, Tex15, Mat2a, Trim26, Manf, Ywhab, Sun2, Timm23, Ghitm, Tmem114, Scara5, Nr0b1, Mthfd2, Soat1, Timp2, Rps6ka2, Zfyve21,
Gm2a, Nfatc2ip, Sucla2, Cdk2ap1, Atp5f1b, Ndufa1, Hspa1b, Dap3, Map1lc3b, Macroh2a1, Tex12, Esyt3, Helz, Cited1, Myl9, Micos10, Mrps6, Nptn, Cyrib, Slc44a2, Cycs, Mdh2, Hsp90b1, Tex101, Scd2,
Ssr1, Eps15, Sec23ip, Clstn1, Rhox5, Scamp1, Ubb-ps, Mmd2, Smc4, Gsta1, Tmem230, Kctd12, Morf4l2, Kpna2, Adh5, Stx12, Mapk9, Bcat2, GM19420, Mfap3, Tapbp, Vbp1, Cldn11, Gm4076, Gnb2,
Ywhaq, Hadh, Mmp14, Atp6v0e, Hk2, Slc7a5, Mylk, Tma7, Cyb5a, GM3601, Cyth2, Pdia5, Hspa5, Tnfrsf1a, Cyth3, Rab31, Fndc3a, Akap12, Chuk, Slc25a5, Clu, 2010204K13Rik, Slc25a45, Cbx4, Serpina5,
Tdrp, Timm10, Mboat2, H2az1, 2410004B18Rik, Smpx, Gm7334, Phgdh, Mid1ip1, Amhr2, Oat, Gar1, Tnni3, Psat1, Psmd6, Kif21a, Cst9, Etnk1, Dek, Tulp2, Tipin, Gata1, Clptm1l, Gamt, Snu13,
Zfp275, Aldh6a1, Fads2, Gm8096, Gtf2e2, Zfp777, Uxs1, Gprasp1, Hopx, Gsta2, Atp6v0c, Paip2, Rbbp7, Natd1, Cdh2, Arap2, Srp14, Prdx6, Tbcb, Gdi2, Marcksl1, Gm13430, Rab6a, Xpnpep1, Anapc13,
Cox5a, Hacd2, Eif4g2, Top1, Hmgn2-ps1, Ucp2, Glul, Stard7, H2-Q10, Nme2, Ube2d2a, Impa1, Mtpn, Pja1, Dctn5, Tex13b, Cdc42, Med10, Cdo1, Slc38a5, Rplp2, Ppt1, Morf4l1-ps1, Adrm1, Atp5pd,
Gm16374, Gm5805, Ndufa3
